# Tucatinib_A-172

Organism: Homo sapiens
Source: Harmonizome dataset Tahoe Therapeutics Tahoe 100M Perturbation Atlas
Set type: drug perturbation
Association: gene-drug perturbation associations by differential expression of gene following drug perturbation
Measurement: gene expression by RNA-seq

Tucatinib perturbation in A-172 cell line (Tahoe Therapeutics)

Increased expression (100):
TRIO, MYH9, PALM2AKAP2, LOC112694756, FSTL1, KCNMA1, POTEF, HDAC9, CD44, RHOBTB3, SPTAN1, YWHAG, SPTBN1, FLNA, HIVEP2, HSP90AB1, ABL2, FNDC3B, BHLHE40, CRIM1, TMSB4X, APP, TIMP2, NAV2, PICALM,
PLEC, YWHAQ, SQSTM1, TPM3, ITPR3, RUNX1, DST, ETS1, EEF2, GBE1, MSN, ADAM9, CTNNA1, ZMIZ1, MB21D2, MPRIP, SMG1, EGLN1, RND3, ANO6, LAMC1, HELZ, TNFRSF10B, SEMA3C, KLF7,
ARRDC3, ERBIN, TSC22D2, TAC4, CDH2, TLE4, CORO1C, MBNL2, PFKFB3, DCBLD2, PPP1R15A, HSPA8, DYNC1H1, STAT1, EIF4H, LAMB1, NCKAP1, DTNA, SLC2A3, ANKRD33B, STAT3, HNRNPA2B1, LNPEP, AP2M1, DOCK9,
NEDD4L, RPL4, NUP58, HNRNPA1, RNF24, ITGB1, ADM, ABTB2, PKM, TUFT1, RAD23B, SLC22A23, KLF10, USP9X, PLOD2, RICTOR, FAT1, YWHAZ, PTPN14, CLTC, ERO1A, IL6ST, ITGA3, MBOAT2, SUCO

Decreased expression (100):
VIM, IGFBP3, AKAP12, SPARC, ADAMTS6, PLAT, LOX, TMSB10, COL8A1, SERPINE1, ZBTB20, PTMA, CSTB, LOXL2, ZC3HAV1, SUCNR1, HLA-B, FN1, MYADM, NDRG1, SEMA5A, COL1A2, S100A6, KCNQ5, DIRAS3,
MT2A, MRPS6, NAV1, ABI3BP, COL5A1, PRSS23, FBN1, B2M, RABGEF1, TFPI, PDE4D, PODXL, PSD3, SLC38A1, SLC5A3, DLG1, MARCKS, SCD, ITGA2, CALM1, HLA-C, TTC3, SERPINE2, FRMD4A, IFITM1,
COL5A2, MX2, IFIT2, CD99, TPT1, TAGLN2, IFIT3, P4HA2, FTL, CACNA2D3, LMNA, JAZF1, EGFR, CHD9, ZFP36L1, HLA-A, SH3KBP1, RPL35A, RRBP1, TUBB4B, ANKIB1, CUX1, SLC39A11, LRRFIP1, CCND1,
S100A11, WARS1, GNAS, LIMS1, DHRSX, ARL4C, GOLGA2, ZMYND8, HLA-E, TAX1BP1, RBMS3, ARL15, FRMD5, HSP90B1, S100A10, CDC42EP3, IFI6, FNDC3A, ARL6IP1, KPNB1, GOLGB1, MEIS2, CAVIN1, MBD5, RPL37A
